Set: arachidonic acid-443
Species: Homo sapiens
Database: Harmonizome dataset CMAP Signatures of Differentially Expressed Genes for Small Molecules
Set type: small molecule perturbation
Association: gene-small molecule associations by differential expression of gene following small molecule perturbation
Measurement: gene expression by microarray

Increased expression (98):
SH3GL3, RPS11, OASL, CSH2, PGK1, BRCA1, FASTKD5, TAP2, TAF1, LARP7, ADAM20, GFOD2, MED16, NOD1, KLF6, ASCL1, PPIL2, FANCF, ARNT, CIITA, ELMO2, YLPM1, FGF4, LBP, CHRNA3,
DNASE1L1, CDK5RAP2, ESR1, TUBA4B, SFI1, BTBD2, PARVA, TNFRSF25, KHNYN, WTAP, PLCG1, CD80, PKNOX2, ADAMTS13, ACRV1, POT1, EFNB3, GMEB2, TRIP11, THOC1, TLE1, CHAF1B, REEP1, DSC2, CLK3,
NTRK3, TBC1D16, CBFA2T2, GML, TTLL4, RALGAPA1, RNASEL, RGL1, EPS8L1, SNX19, ELF1, NPY, COX16, GOLGA1, SLC6A13, ARHGEF2, ALAD, TRPM2, GREB1, ECI2, HBB, NDRG4, POLA1, STARD5, TECPR2,
MYOC, HSD17B3, GSK3A, JAK2, FRMD1, ICAM1, RCAN1, DAB2, HPS4, EMC1, CNTN1, ANXA2P3, TULP3, TRMT1, H3C8, KLHL25, BICRA, OSGEPL1, RBM5, YIPF2, ZBTB40, ARRB2, B4GALT1

Decreased expression (99):
- ADM2 (adrenomedullin 2)
- AGPS (alkylglycerone phosphate synthase)
- AHR (aryl hydrocarbon receptor)
- AIPL1 (AIP like 1 HSP90 co-chaperone)
- AKR1B1 (aldo-keto reductase family 1 member B)
- ALPK1 (alpha kinase 1)
- ANKRA2 (ankyrin repeat family A member 2)
- APOBEC3B (apolipoprotein B mRNA editing enzyme catalytic subunit 3B)
- APPL1 (adaptor protein, phosphotyrosine interacting with PH domain and leucine zipper 1)
- ARRB1 (arrestin beta 1)
- ASGR2 (asialoglycoprotein receptor 2)
- BBS1 (Bardet-Biedl syndrome 1)
- BEAN1 (brain expressed associated with NEDD4 1)
- BIRC7 (baculoviral IAP repeat containing 7)
- BPGM (bisphosphoglycerate mutase)
- CBR4 (carbonyl reductase 4)
- CCR8 (C-C motif chemokine receptor 8)
- CDH22 (cadherin 22)
- CHAC1 (ChaC glutathione specific gamma-glutamylcyclotransferase 1)
- DGCR11 (DiGeorge syndrome critical region gene 11)
- DNAJC24 (DnaJ heat shock protein family (Hsp40) member C24)
- EGLN3 (egl-9 family hypoxia inducible factor 3)
- ERN2 (endoplasmic reticulum to nucleus signaling 2)
- FGD6 (FYVE, RhoGEF and PH domain containing 6)
- FOXRED2 (FAD dependent oxidoreductase domain containing 2)
- FUZ (fuzzy planar cell polarity protein)
- GLDC (glycine decarboxylase)
- GMEB1 (glucocorticoid modulatory element binding protein 1)
- GPC3 (glypican 3)
- GPR176 (G protein-coupled receptor 176)
- HAO2 (hydroxyacid oxidase 2)
- HERPUD1 (homocysteine inducible ER protein with ubiquitin like domain 1)
- HIRIP3 (HIRA interacting protein 3)
- HOXA5 (homeobox A5)
- IRS4 (insulin receptor substrate 4)
- ITGA5 (integrin subunit alpha 5)
- JAM2 (junctional adhesion molecule 2)
- JOSD1 (Josephin domain containing 1)
- KBTBD4 (kelch repeat and BTB domain containing 4)
- KCNMB3 (potassium calcium-activated channel subfamily M regulatory beta subunit 3)
- KIN (Kin17 DNA and RNA binding protein)
- KLHL3 (kelch like family member 3)
- KRT32 (keratin 32)
- LAMB2 (laminin subunit beta 2)
- LGALS13 (galectin 13)
- LOC257152
- LOC729164
- MAOB (monoamine oxidase B)
- MBIP (MAP3K12 binding inhibitory protein 1)
- MBNL3 (muscleblind like splicing regulator 3)
- MMP17 (matrix metallopeptidase 17)
- MTARC1 (mitochondrial amidoxime reducing component 1)
- MTERF4 (mitochondrial transcription termination factor 4)
- MTMR11 (myotubularin related protein 11)
- MYO1F (myosin IF)
- NIPSNAP3B (nipsnap homolog 3B)
- NT5DC3 (5'-nucleotidase domain containing 3)
- NUDT2 (nudix hydrolase 2)
- NUP42 (nucleoporin 42)
- NUP93 (nucleoporin 93)
- ODAD2 (outer dynein arm docking complex subunit 2)
- OTUD3 (OTU deubiquitinase 3)
- PARG (poly(ADP-ribose) glycohydrolase)
- PDE6D (phosphodiesterase 6D)
- PFDN1 (prefoldin subunit 1)
- PHC1 (polyhomeotic homolog 1)
- PIPOX (pipecolic acid and sarcosine oxidase)
- PLCD1 (phospholipase C delta 1)
- PODNL1 (podocan like 1)
- PPCDC (phosphopantothenoylcysteine decarboxylase)
- PRODH (proline dehydrogenase 1)
- PVRIG (PVR related immunoglobulin domain containing)
- RANBP17 (RAN binding protein 17)
- RLBP1 (retinaldehyde binding protein 1)
- RLN2 (relaxin 2)
- RPS4Y1 (ribosomal protein S4 Y-linked 1)
- SAC3D1 (SAC3 domain containing 1)
- SCIN (scinderin)
- SEC14L5 (SEC14 like lipid binding 5)
- SEMA6D (semaphorin 6D)
- SGTA (small glutamine rich tetratricopeptide repeat co-chaperone alpha)
- SLC12A2 (solute carrier family 12 member 2)
- SLC30A1 (solute carrier family 30 member 1)
- SLC9A5 (solute carrier family 9 member A5)
- SLN (sarcolipin)
- SNHG20 (small nucleolar RNA host gene 20)
- SOAT1 (sterol O-acyltransferase 1)
- STMN4 (stathmin 4)
- TAP1 (transporter 1, ATP binding cassette subfamily B member)
- TEDC2 (tubulin epsilon and delta complex 2)
- TENT5C (terminal nucleotidyltransferase 5C)
- TIMP2 (TIMP metallopeptidase inhibitor 2)
- TMSB15A (thymosin beta 15A)
- TMSB4Y (thymosin beta 4 Y-linked)
- UCKL1 (uridine-cytidine kinase 1 like 1)
- UCP1 (uncoupling protein 1)
- VIM (vimentin)
- YJU2 (YJU2 splicing factor homolog)
- ZFP36 (ZFP36 zinc finger CCCH-type)
